Organism: Homo sapiens
Source: Harmonizome dataset Carcinogenome Chemical Perturbation Carcinogenicity Signatures
Set type: small molecule perturbation
Association: gene-small molecule perturbation associations by differential expression of gene following small molecule perturbation
Measurement: gene expression by L1000 assay

Increased expression (61):
- STK10 (serine/threonine kinase 10)
- JADE2 (jade family PHD finger 2)
- AMDHD2 (amidohydrolase domain containing 2)
- TBPL1 (TATA-box binding protein like 1)
- LCN2 (lipocalin 2)
- CBR3 (carbonyl reductase 3)
- MNAT1 (MNAT1 component of CDK activating kinase)
- SQOR (sulfide quinone oxidoreductase)
- NOTCH1 (notch receptor 1)
- ST3GAL5 (ST3 beta-galactoside alpha-2,3-sialyltransferase 5)
- CCL2 (C-C motif chemokine ligand 2)
- MLLT11 (MLLT11 transcription factor 7 cofactor)
- NDN (necdin, MAGE family member)
- BIRC2 (baculoviral IAP repeat containing 2)
- SSBP2 (single stranded DNA binding protein 2)
- NFIL3 (nuclear factor, interleukin 3 regulated)
- PFKL (phosphofructokinase, liver type)
- ABHD4 (abhydrolase domain containing 4, N-acyl phospholipase B)
- ZNF589 (zinc finger protein 589)
- PSMD10 (proteasome 26S subunit, non-ATPase 10)
- INPP5F (inositol polyphosphate-5-phosphatase F)
- EMC2 (ER membrane protein complex subunit 2)
- SCRN1 (secernin 1)
- CEP192 (centrosomal protein 192)
- HMGA2 (high mobility group AT-hook 2)
- RALB (RAS like proto-oncogene B)
- VIPAS39 (VPS33B interacting protein, apical-basolateral polarity regulator, spe-39 homolog)
- ETS1 (ETS proto-oncogene 1, transcription factor)
- POLR2K (RNA polymerase II, I and III subunit K)
- MOK (MOK protein kinase)
- FCHO1 (FCH and mu domain containing endocytic adaptor 1)
- CCNF (cyclin F)
- RRS1 (regulator of ribosome synthesis 1)
- CHEK2 (checkpoint kinase 2)
- MFAP1 (microfibril associated protein 1)
- PPP2CA (protein phosphatase 2 catalytic subunit alpha)
- PLPP3 (phospholipid phosphatase 3)
- SLC37A1 (solute carrier family 37 member 1)
- CHST15 (carbohydrate sulfotransferase 15)
- RBM7 (RNA binding motif protein 7)
- LASP1 (LIM and SH3 protein 1)
- SLC25A14 (solute carrier family 25 member 14)
- PLAGL1 (PLAG1 like zinc finger 1)
- DDX46 (DEAD-box helicase 46)
- RXYLT1 (ribitol xylosyltransferase 1)
- UBXN2B (UBX domain protein 2B)
- ARHGAP12 (Rho GTPase activating protein 12)
- DIPK1A (divergent protein kinase domain 1A)
- SRC (SRC proto-oncogene, non-receptor tyrosine kinase)
- CHCHD7 (coiled-coil-helix-coiled-coil-helix domain containing 7)
- AGPAT2 (1-acylglycerol-3-phosphate O-acyltransferase 2)
- SERINC5 (serine incorporator 5)
- STX10 (syntaxin 10)
- TIPARP (TCDD inducible poly(ADP-ribose) polymerase)
- IKZF1 (IKAROS family zinc finger 1)
- THY1 (Thy-1 cell surface antigen)
- TXNRD1 (thioredoxin reductase 1)
- NNT (nicotinamide nucleotide transhydrogenase)
- VTI1B (vesicle transport through interaction with t-SNAREs 1B)
- BANP (BTG3 associated nuclear protein)
- CKAP5 (cytoskeleton associated protein 5)

Decreased expression (78):
- CCNB1 (cyclin B1)
- SLC35F2 (solute carrier family 35 member F2)
- PCCB (propionyl-CoA carboxylase subunit beta)
- KDM3A (lysine demethylase 3A)
- LAP3 (leucine aminopeptidase 3)
- FAIM (Fas apoptotic inhibitory molecule)
- ZMIZ1 (zinc finger MIZ-type containing 1)
- DHRS7 (dehydrogenase/reductase 7)
- UBE3C (ubiquitin protein ligase E3C)
- ST6GALNAC2 (ST6 N-acetylgalactosaminide alpha-2,6-sialyltransferase 2)
- TCTN1 (tectonic family member 1)
- ADI1 (acireductone dioxygenase 1)
- GRWD1 (glutamate rich WD repeat containing 1)
- RRP12 (ribosomal RNA processing 12 homolog)
- YTHDF1 (YTH N6-methyladenosine RNA binding protein F1)
- GNAS (GNAS complex locus)
- NGRN (neugrin, neurite outgrowth associated)
- NR2F6 (nuclear receptor subfamily 2 group F member 6)
- LSM5 (LSM5 homolog, U6 small nuclear RNA and mRNA degradation associated)
- RFC2 (replication factor C subunit 2)
- ZNF274 (zinc finger protein 274)
- RTN1 (reticulon 1)
- SMARCD2 (SWI/SNF related BAF chromatin remodeling complex subunit D2)
- TBC1D31 (TBC1 domain family member 31)
- IPO13 (importin 13)
- SNX11 (sorting nexin 11)
- LIMS2 (LIM zinc finger domain containing 2)
- ERBB2 (erb-b2 receptor tyrosine kinase 2)
- SPEG (striated muscle enriched protein kinase)
- POLR3F (RNA polymerase III subunit F)
- PKIG (cAMP-dependent protein kinase inhibitor gamma)
- BRSK2 (BR serine/threonine kinase 2)
- PLA2G12A (phospholipase A2 group XIIA)
- TMEM14B (transmembrane protein 14B)
- RNF167 (ring finger protein 167)
- NALF2 (NALCN channel auxiliary factor 2)
- VPS9D1 (VPS9 domain containing 1)
- SMAD9 (SMAD family member 9)
- ITGB2 (integrin subunit beta 2)
- SCN1B (sodium voltage-gated channel beta subunit 1)
- RPRD2 (regulation of nuclear pre-mRNA domain containing 2)
- PNPO (pyridoxamine 5'-phosphate oxidase)
- CNNM1 (cyclin and CBS domain divalent metal cation transport mediator 1)
- NPDC1 (neural proliferation, differentiation and control 1)
- PCGF1 (polycomb group ring finger 1)
- GPRC5A (G protein-coupled receptor class C group 5 member A)
- SLC30A9 (solute carrier family 30 member 9)
- THADA (THADA armadillo repeat containing)
- MCCC2 (methylcrotonyl-CoA carboxylase subunit 2)
- CBLN1 (cerebellin 1 precursor)
- ACTL6A (actin like 6A)
- FIS1 (fission, mitochondrial 1)
- C2CD2 (C2 calcium dependent domain containing 2)
- SCIN (scinderin)
- METTL2A (methyltransferase 2A, tRNA N3-cytidine)
- NEUROD1 (neuronal differentiation 1)
- SLCO2A1 (solute carrier organic anion transporter family member 2A1)
- CHRNG (cholinergic receptor nicotinic gamma subunit)
- SPAG4 (sperm associated antigen 4)
- GREB1L (GREB1 like retinoic acid receptor coactivator)
- CCDC106 (coiled-coil domain containing 106)
- UBFD1 (ubiquitin family domain containing 1)
- EPHA7 (EPH receptor A7)
- SLC6A15 (solute carrier family 6 member 15)
- RUSC2 (RUN and SH3 domain containing 2)
- DERL1 (derlin 1)
- SLC66A2 (solute carrier family 66 member 2)
- PPP1R14D (protein phosphatase 1 regulatory inhibitor subunit 14D)
- PCDHA9 (protocadherin alpha 9)
- WBP2 (WW domain binding protein 2)
- NRIP1 (nuclear receptor interacting protein 1)
- SPCS1 (signal peptidase complex subunit 1)
- ATP5ME (ATP synthase membrane subunit e)
- RAB36 (RAB36, member RAS oncogene family)
- NKX2-1 (NK2 homeobox 1)
- ZNF212 (zinc finger protein 212)
- SHARPIN (SHANK associated RH domain interactor)
- PAQR3 (progestin and adipoQ receptor family member 3)

Set: CRCGN011_HEPG2_24H:I01
methapyrilene 20.82 um perturbation at 24 h in HEPG2 (Carcinogenome)
